Organism: Homo sapiens
Source: Enrichr library LINCS L1000 Chem Pert
Set type: genes differentially expressed after treatment with a drug or compound
Resource: https://clue.io/

Up-regulated or higher (75):
ABCF3, AKR1C1, AMZ2, ANK2, ANKRD12, APEH, APRT, ARID1A, ASAP3, ASB4, ATXN7L1, B9D2, BAG4, BIRC2, BLNK, BLOC1S1, BMP7, BNC2, BNIP3L, CAPRIN2, CARHSP1, CBFA2T2, CBLB, CCHCR1, CD164,
CD6, CD7, CD81, CD84, CDKN2D, CENPM, CEP72, CETN3, CHN1, CLN3, CNGB1, CNTNAP1, COPE, CRB1, CREBBP, CREBZF, CSNK2A1, DDB2, DECR1, DERA, DHX9, DPY19L2P2, DUSP7, EP300, EPB41L1,
FEZ2, FN1, FPGS, GAL, GOLGB1, GTF2H3, GULP1, HESX1, IFNA2, IFT81, IL1RN, KNOP1, KPNA6, LARP1, LDB1, MYDGF, PEA15, PGGHG, PNP, PON1, SKIC2, USP14, VGLL4, YJU2, ZNF813

Down-regulated or lower (105):
- AAK1 (AP2 associated kinase 1)
- ABCC5 (ATP binding cassette subfamily C member 5)
- ACSL5 (acyl-CoA synthetase long chain family member 5)
- ADD3 (adducin 3)
- AFF1 (ALF transcription elongation factor 1)
- ALPG (alkaline phosphatase, germ cell)
- ANKRD2 (ankyrin repeat domain 2)
- AQP7 (aquaporin 7)
- ARF6 (ARF GTPase 6)
- ARHGAP35 (Rho GTPase activating protein 35)
- ARL3 (ARF like GTPase 3)
- ASAH1 (N-acylsphingosine amidohydrolase 1)
- ATP2A3 (ATPase sarcoplasmic/endoplasmic reticulum Ca2+ transporting 3)
- ATP6V0A1 (ATPase H+ transporting V0 subunit a1)
- BEX4 (brain expressed X-linked 4)
- CAPN6 (calpain 6)
- CARMIL1 (capping protein regulator and myosin 1 linker 1)
- CCDC30 (coiled-coil domain containing 30)
- CCKBR (cholecystokinin B receptor)
- CCNC (cyclin C)
- CDC42EP4 (CDC42 effector protein 4)
- CDK10 (cyclin dependent kinase 10)
- CDKN2A (cyclin dependent kinase inhibitor 2A)
- CHD7 (chromodomain helicase DNA binding protein 7)
- CHM (CHM Rab escort protein)
- CHML (CHM like Rab escort protein)
- CLSTN3 (calsyntenin 3)
- CNOT7 (CCR4-NOT transcription complex subunit 7)
- COL4A3 (collagen type IV alpha 3 chain)
- COMMD8 (COMM domain containing 8)
- COPS7B (COP9 signalosome subunit 7B)
- COPS8 (COP9 signalosome subunit 8)
- COPZ1 (coat protein complex I subunit zeta 1)
- COX7A2 (cytochrome c oxidase subunit 7A2)
- CRX (cone-rod homeobox)
- CTSD (cathepsin D)
- CTSE (cathepsin E)
- CXCL2 (C-X-C motif chemokine ligand 2)
- CXCR5 (C-X-C motif chemokine receptor 5)
- CYLD (CYLD lysine 63 deubiquitinase)
- DBI (diazepam binding inhibitor, acyl-CoA binding protein)
- DDX4 (DEAD-box helicase 4)
- DECR2 (2,4-dienoyl-CoA reductase 2)
- DKFZP434A062 (uncharacterized LOC26102)
- DNAJA2 (DnaJ heat shock protein family (Hsp40) member A2)
- EPHB1 (EPH receptor B1)
- GMNN (geminin DNA replication inhibitor)
- GPR161 (G protein-coupled receptor 161)
- GRIN1 (glutamate ionotropic receptor NMDA type subunit 1)
- GRM5 (glutamate metabotropic receptor 5)
- GYS1 (glycogen synthase 1)
- HFE (homeostatic iron regulator)
- HHLA1 (HHLA1 neighbor of OC90)
- HOXD10 (homeobox D10)
- HUNK (hormonally up-regulated Neu-associated kinase)
- HUS1 (HUS1 checkpoint clamp component)
- HYAL4 (hyaluronidase 4)
- IGHM (immunoglobulin heavy constant mu)
- INO80B (INO80 complex subunit B)
- IPO13 (importin 13)
- ITGA4 (integrin subunit alpha 4)
- KLK8 (kallikrein related peptidase 8)
- KRT10 (keratin 10)
- KRT31 (keratin 31)
- LILRB3 (leukocyte immunoglobulin like receptor B3)
- LMX1B (LIM homeobox transcription factor 1 beta)
- MAGI1 (membrane associated guanylate kinase, WW and PDZ domain containing 1)
- MARS1 (methionyl-tRNA synthetase 1)
- MLEC (malectin)
- MTHFD2 (methylenetetrahydrofolate dehydrogenase (NADP+ dependent) 2, methenyltetrahydrofolate cyclohydrolase)
- NEU2 (neuraminidase 2)
- NPAS2 (neuronal PAS domain protein 2)
- NPHS1 (NPHS1 adhesion molecule, nephrin)
- NPR1 (natriuretic peptide receptor 1)
- NR0B1 (nuclear receptor subfamily 0 group B member 1)
- NR0B2 (nuclear receptor subfamily 0 group B member 2)
- NR2E3 (nuclear receptor subfamily 2 group E member 3)
- NR3C1 (nuclear receptor subfamily 3 group C member 1)
- NR3C2 (nuclear receptor subfamily 3 group C member 2)
- NRIP2 (nuclear receptor interacting protein 2)
- NRIP3 (nuclear receptor interacting protein 3)
- OXCT1 (3-oxoacid CoA-transferase 1)
- PCLAF (PCNA clamp associated factor)
- PFDN1 (prefoldin subunit 1)
- PIK3R3 (phosphoinositide-3-kinase regulatory subunit 3)
- PROM1 (prominin 1)
- PRPF18 (pre-mRNA processing factor 18)
- PSG1 (pregnancy specific beta-1-glycoprotein 1)
- RAB11B (RAB11B, member RAS oncogene family)
- RECK (reversion inducing cysteine rich protein with kazal motifs)
- REEP4 (receptor accessory protein 4)
- RPL3 (ribosomal protein L3)
- RPL7 (ribosomal protein L7)
- SASH3 (SAM and SH3 domain containing 3)
- STAU1 (staufen double-stranded RNA binding protein 1)
- SUB1 (SUB1 regulator of transcription)
- SULT1E1 (sulfotransferase family 1E member 1)
- TCERG1 (transcription elongation regulator 1)
- TGFB3 (transforming growth factor beta 3)
- TGM4 (transglutaminase 4)
- WIPF2 (WAS/WASL interacting protein family member 2)
- WNT6 (Wnt family member 6)
- ZCCHC24 (zinc finger CCHC-type containing 24)
- ZNF10 (zinc finger protein 10)
- ZNF451 (zinc finger protein 451)

Gene set: CPC009 MCF7 24H-BRD-A11087911-10.0
